Gene set: Casp8 C362A Ki Mlkl GSE125625 1
Species: Mus musculus
Database: Enrichr library RNAseq Automatic GEO Signatures Mouse
Study: GSE125625
Set type: genes differentially expressed between conditions of a GEO RNA-seq study

Up-regulated or higher (250):
Nup54 Rcor2 Lrrc31 Gpx7 Arsi Gpc1 Gm8624 Defa43 Fkbp9 Ppic Snai2 Hk2 Arl4d Tiam1 Erf Gm10145 Ndn Gm42674 Has2 Prkar1b Phlda2 Rcn1 Fcer1g Mab21l3 Il2rg
Rnf144a Syt7 Actc1 Pbx3 Itm2a Arl14 Fus Dlgap5 Tram1l1 Cxcl10 Fam107b Vopp1 Zc3hc1 Rab11b-ps2 Xkr5 Pask Serpina3g Fem1al Kdm1a S100a16 Gm5148 Cldn4 Srpx2 Ddit4 Eme1
Nrp2 Gm8623 Lipg Tmeff1 Procr Sirpa Atp5mc2 Gm11110 Cd9 B430218F22Rik Cers5 Niban2 Tmem231 Lix1l Dph1 Macc1 Prr11 S1pr3 Sh3bp1 L1td1 Abcc1 Plod2 Rassf9 Tbc1d16 Fgr
Blm Arhgef2 Nr4a1 Galnt2 Rps16-ps2 Gjb3 Gm21596 Ly6e Wls Fanci Fscn1 Acly Nup188 Clxn Mex3a Gm13935 Tgif1 Ticrr Irgm1 Chst14 Slc25a35 Impdh2 Ccdc8 Btg2 Meis1
Ak4 Ankrd37 Emilin3 Ifit2 Prn Dpysl4 Rerg Rnf157 Cep55 Gm10052 Usp51 Fhl3 Sertad4 Zkscan17 Ascl1 Trp53 Bcl2a1a Gm13736 Ntn4 Lrp8 Kcna5 Fxyd3 Gm14730 Smarcc1 Asb4
Bcl11a Hnrnpd Zbed3 Fbl Pla2g2f Ppp1r3c Gm9892 Psma3 Madcam1 Trp53i11 Ssrp1 Gsta5 Bcl6 Gm9762 Ltb Shh Lmo4 Tubgcp2 Arhgdib Slc7a2 Spats2 Uap1 Ifitm1 Kif23 Rspo2
Lgi4 Lum Arrdc3 Pelp1 Stxbp1 Dctd Zbtb12 Vps37b Sema3c Cd276 Tspan4 Rab15 Dusp4 Cyp26b1 Erdr1x H1f10 H1f0 Rpl5 Cdc25c Smpdl3b Creb3l4 Septin3 Hpse 4930507D05Rik Srpx
Olfml3 Cd44 Pus7 Cyth4 Mcm8 Cadm4 Msh2 Ints9 Hirip3 Msx1 Armcx2 Cwf19l1 Mansc1 Prkch Wdr89 Col22a1 Gm21988 Rpl27 Fap Tgif2 Cd109 Chaf1a Hnrnpr Uhrf1 Ptk2
Ube2n-ps1 Snrpg Pde4b Zscan2 Dtl Pcdhgb5 Gtpbp10 Slc29a1 Gm15429 Casp8 Armcx6 Hmgn5 Fzd2 Selenon Islr Zfp36l1 Hilpda Foxf1 E2f3 Ca10 Nfkbia Fam43a Sun2 Rnf122 Hmga2
Utp14a Tigd5 Lin28b Rbm3-ps Olfm2 Pak6 Mgl2 Gm12751 Stil Qsox2 Zdhhc8 Kyat3 Dact1 Septin10 Serpina3f Tmem204 Mta1 Gcg Nanp Hnrnpa3 Scamp1 Mdfi Gcnt3 Tmem45a Psmb8

Down-regulated or lower (250):
Igsf23, Cdr2, Agpat3, Ros1, Tango2, Saxo4, Erich4, Lrrc4, Serpina1e, Dhrs1, Man2b1, Slc27a4, Ifit1bl2, Slc7a7, Rilp, Abcc6, Anxa11, Xpnpep1, Gjb1, Hif1an, Plekhg6, Apoa4, Tfg, Ttc7, H2bc4,
Slc18a1, Fmo4, Mogat2, Gm28661, Cideb, Tmem236, Npl, Dcst1, Paqr7, Phldb3, Mep1a, Qng1, Tmem19, St3gal3, Dhrs11, Cyp2c70, Slc26a1, Tmt1b, Cyp2j13, Dcun1d3, Slc5a1, Rfk, Pon2, Ms4a10, Arrdc4,
Dynlt1a, Spns3, Slc60a2-ps2, Acot1, Slc6a8, Scp2, Aldob, Hadh, Lct, Rnpepl1, Sir2l1, Igsf5, Sugct, Guca2b, Anxa13, Nat8f7, Nat8f4, Mppe1, Fcgrt, Ckmt1, Abhd3, Leng9, Prkcz, Lrat, Sycp3,
Jaml, Apobec1, Acp5, Serpinb1a, Trmt44, Rab11fip3, Mgat4c, Fam167a, Glrx, 1810055G02Rik, Hmgcs2, Aoc1, Cidec, Pnpo, Rmdn3, CR974586.6, Rbp2, Crat, Sdr16c5, Clec2h, Faah, Rpl17-ps8, Man2b2, BC035947, Gm6741,
Aqp11, Sord, Abca13, Ang, Fam234a, Slc52a2, Sgpl1, 2010003K11Rik, Nat8, Ifi27l2b, Ppp1r14d, Fbp1, Spns2, Tsc22d3, H3c14, Abcg8, Ttyh2, Acsl5, Acaa1b, Prodh, Slc39a9, Slc25a34, Cyp2d26, Flvcr1, Ckmt2,
Cldn15, Ccl25, Acot3, Il10rb, Sec16b, Cldn19, Ehd1, Gpd1, Snx8, Adtrp, Cphx1, Dpp7, Mcfd2, Srxn1, Akr1c13, Slc51b, Aldh16a1, Slc26a6, Vipr1, Folr1, Fabp2, Gpat3, Slc26a3, H2-Q2, Ncoa4,
Sack1g, Chp2, Slc5a11, Slc15a1, Acaa2, Gm13301, Slc23a1, Hsd3b3, Ush1c, Golt1a, Gata5, Gphr, Hexb, Aldh9a1, Agmo, Cndp2, Ccdc198, Slc39a5, Glb1, Gnpda1, Amn, Dxo, Rnf208, Prkg2, Pdzd2,
St3gal1, Acad11, Dapp1, Socs2, Slc35h1, F10, Timd2, Bcl2l15, Stx3, Ces2a, Slc3a1, Slc34a3, Spsb2, Gm826, Dgat2, Tmem254, Glyctk, Maob, Gm11960, Nox4, Selenop, Slc39a4, AA986860, Klc4, Naprt,
Chpt1, Dnaaf1, Afp, Chil6, Sult6b2, Mep1b, Fbp2, Gucd1, H2-T27, Gpr151, Rab3il1, Nr1h4, Cebpa, Nags, Ctsa, Alpi, Fbxl5, Clcn5, Hagh, Ttc22, Nr1h3, Dio1, Spsb4, Tdrp, Glmp,
Tmem143, Sec22c, Bst1, Rps12l1, Mafb, Cfb, Sema7a, Sytl3, Wdr81, Cln8, Naaladl1, Tmem144, Apoa1, Ephx2, Cdhr5, Dnajb9, Cldn2, Sh3tc2, Myo1a, Aldh18a1, Fbxo9, Anpep, Tmigd1, Rpl10-ps3, Iah1
